# CPC003 HA1E 24H-hexylcaine hydrochloride-10.0

Organism: Homo sapiens
Source: Enrichr library LINCS L1000 Chem Pert
Set type: genes differentially expressed after treatment with a drug or compound
Resource: https://clue.io/

Up-regulated or higher (83):
IFT81, ITCH, RAMP2, ITSN1, CDC14A, PSG3, HMOX1, ITPR1, IGHMBP2, WDR7, ATP8B2, NTRK2, NRXN2, NR3C1, CMAS, IMPG1, PTMA, IL12A, PRNP, MPP3, LHCGR, ARHGEF12, LSM14A, LHX1, CXCR5,
NR4A3, MCTP1, PPIA, CD4, UBR7, GABBR2, MAPK14, TAF6, LGR4, KRT4, SMYD3, ZNF440, PPP1CA, LRTM1, IDS, TM6SF1, WFDC8, PCNA, ZNF33B, RASA1, MARS1, HUS1, TAPBPL, POU4F2, SIGLEC8,
KDM4B, HSPG2, NR4A2, SPICE1, HLA-DRA, PRPF18, TBC1D1, DNMT1, TRAM2, KCNJ12, FOXM1, MPZL1, NFIB, H2BC8, ETF1, TJAP1, WSB1, MAB21L1, NRIP3, PPFIBP2, CAD, GPR161, MEAK7, TBX10, BNIP3,
ITGB5, BRD3OS, IL22RA1, SFRP1, KCNQ1, CPOX, PDE4DIP, CXCL2

Down-regulated or lower (43):
- DENR (density regulated re-initiation and release factor)
- HNRNPH2 (heterogeneous nuclear ribonucleoprotein H2)
- BAX (BCL2 associated X, apoptosis regulator)
- CNTLN (centlein)
- ADCY2 (adenylate cyclase 2)
- CPS1 (carbamoyl-phosphate synthase 1)
- HCG4 (HLA complex group 4)
- GAPDH (glyceraldehyde-3-phosphate dehydrogenase)
- CALCOCO1 (calcium binding and coiled-coil domain 1)
- EGR4 (early growth response 4)
- ATP5PO (ATP synthase peripheral stalk subunit OSCP)
- APOE (apolipoprotein E)
- PVRIG (PVR related immunoglobulin domain containing)
- FANCI (FA complementation group I)
- GGA1 (golgi associated, gamma adaptin ear containing, ARF binding protein 1)
- ARHGAP25 (Rho GTPase activating protein 25)
- UFM1 (ubiquitin fold modifier 1)
- ATF4 (activating transcription factor 4)
- COL8A1 (collagen type VIII alpha 1 chain)
- CNGB1 (cyclic nucleotide gated channel subunit beta 1)
- ASB8 (ankyrin repeat and SOCS box containing 8)
- CETN3 (centrin 3)
- FAM163A (family with sequence similarity 163 member A)
- DOCK6 (dedicator of cytokinesis 6)
- FEN1 (flap structure-specific endonuclease 1)
- CENPM (centromere protein M)
- ELP4 (elongator acetyltransferase complex subunit 4)
- NALF2 (NALCN channel auxiliary factor 2)
- HADHB (hydroxyacyl-CoA dehydrogenase trifunctional multienzyme complex subunit beta)
- CD7 (CD7 molecule)
- C19orf53 (chromosome 19 open reading frame 53)
- CGREF1 (cell growth regulator with EF-hand domain 1)
- NIPSNAP1 (nipsnap homolog 1)
- BMP10 (bone morphogenetic protein 10)
- C2orf68 (chromosome 2 open reading frame 68)
- CLNS1A (chloride nucleotide-sensitive channel 1A)
- HNRNPL (heterogeneous nuclear ribonucleoprotein L)
- PRB1 (proline rich protein BstNI subfamily 1)
- VPS28 (VPS28 subunit of ESCRT-I)
- FRS2 (fibroblast growth factor receptor substrate 2)
- C2orf72 (chromosome 2 open reading frame 72)
- CPS1-IT1 (CPS1 intronic transcript 1)
- CEP83 (centrosomal protein 83)
